LJP005 BT20 24H-CP-724714-10
Homo sapiens, Enrichr library LINCS L1000 Chem Pert

Set type: genes differentially expressed after treatment with a drug or compound
Resource: https://clue.io/

Up-regulated or higher (25):
- ADRB2 (adrenoceptor beta 2)
- ASPN (asporin)
- CFB (complement factor B)
- CLU (clusterin)
- CREB1 (cAMP responsive element binding protein 1)
- DCUN1D4 (defective in cullin neddylation 1 domain containing 4)
- DDIT4 (DNA damage inducible transcript 4)
- ENPP2 (ectonucleotide pyrophosphatase/phosphodiesterase 2)
- FGG (fibrinogen gamma chain)
- HMOX1 (heme oxygenase 1)
- HSPA1A (heat shock protein family A (Hsp70) member 1A)
- IGHM (immunoglobulin heavy constant mu)
- IGKV1-5 (immunoglobulin kappa variable 1-5)
- IGKV4-1 (immunoglobulin kappa variable 4-1)
- JCHAIN (joining chain of multimeric IgA and IgM)
- KLF9 (KLF transcription factor 9)
- RNF144A (ring finger protein 144A)
- SELENOP (selenoprotein P)
- SFRP4 (secreted frizzled related protein 4)
- SLC38A1 (solute carrier family 38 member 1)
- SLC6A8 (solute carrier family 6 member 8)
- SPTSSA (serine palmitoyltransferase small subunit A)
- TGIF1 (TGFB induced factor homeobox 1)
- TM7SF2 (transmembrane 7 superfamily member 2)
- VTCN1 (V-set domain containing T cell activation inhibitor 1)

Down-regulated or lower (38):
- AOC1 (amine oxidase copper containing 1)
- ATF5 (activating transcription factor 5)
- CCN2 (cellular communication network factor 2)
- CD59 (CD59 molecule (CD59 blood group))
- CDC45 (cell division cycle 45)
- CKAP4 (cytoskeleton associated protein 4)
- CLTB (clathrin light chain B)
- CRISP3 (cysteine rich secretory protein 3)
- DKK1 (dickkopf Wnt signaling pathway inhibitor 1)
- EIF5A (eukaryotic translation initiation factor 5A)
- ELK3 (ETS transcription factor ELK3)
- FOSL1 (FOS like 1, AP-1 transcription factor subunit)
- HOXC6 (homeobox C6)
- IFITM1 (interferon induced transmembrane protein 1)
- KIF20A (kinesin family member 20A)
- KRT13 (keratin 13)
- KRT6A (keratin 6A)
- KRT6B (keratin 6B)
- PRPF4 (pre-mRNA splicing tri-snRNP complex factor PRPF4)
- PTX3 (pentraxin 3)
- REEP1 (receptor accessory protein 1)
- RETREG1 (reticulophagy regulator 1)
- S100A7 (S100 calcium binding protein A7)
- SCG2 (secretogranin II)
- SERPINB6 (serpin family B member 6)
- SFN (stratifin)
- SLC2A5 (solute carrier family 2 member 5)
- SLC3A1 (solute carrier family 3 member 1)
- SLC44A4 (solute carrier family 44 member 4)
- SLC7A1 (solute carrier family 7 member 1)
- SMAD3 (SMAD family member 3)
- SNAP25 (synaptosome associated protein 25)
- SPRR1A (small proline rich protein 1A)
- TMEM176A (transmembrane protein 176A)
- TMEM176B (transmembrane protein 176B)
- TUBB2A (tubulin beta 2A class IIa)
- TUBB4B (tubulin beta 4B class IVb)
- UAP1 (UDP-N-acetylglucosamine pyrophosphorylase 1)
